Lyophilized Stored Room Preserve GSE106344 1
Homo sapiens, Enrichr library RNAseq Automatic GEO Signatures Human

Study: GSE106344
Set type: genes differentially expressed between conditions of a GEO RNA-seq study

Up-regulated or higher (250):
FGFR1OP2, ERBIN, TMEM161B, NEK7, OXR1, TRPM7, RBIS, DPH6, MIER1, PLCL2, LZTFL1, RPS3AP6, AFTPH, SHOC2, CWC27, ADAM10, IFIT5, ZDHHC21, RYBP, PPP2R3C, GOLGB1, SAMD9L, IBTK, MOB4, FER,
ENPP4, ZNF644, SKIC3, THAP2, ETAA1, MRPL50, RNMT, ARID4A, SAMTOR, TMEM106B, RESF1, VAMP7, NIPBL, TNKS2, MANEA, CHD1, BLTP3B, ZC2HC1A, TRIQK, FAM114A2, TNFAIP8, RAB5A, GCC2, TCEAL8, CIRSR,
ZNF267, OLA1, LYPLAL1, LMAN1, REV3L, STXBP3, RAD50, AGL, UFL1, SRP72, PYROXD1, ZHX1, H3C7, H2BC8, H2BC10, H1-5, TAF1D, COX6C, UBA2, NUTM2B, FAM76B, SNX6, RO60, MAPK6, ESF1,
SUB1, RIF1, SCYL2, EMC2, BIRC2, TRAM1, RB1CC1, USP15, KTN1, SACS, RAP1A, H2BC5, POT1, ASNSD1, VPS13A, LACC1, SNX13, PHF3, H1-3, LCOR, FXR1, TBC1D15, ZNF354B, HSPA13, SCLT1,
EIF2S2, ZNF638, CPEB4, PHIP, SYNJ2BP-COX16, EAF2, KIF5B, CEP290, COPS2, TMEM123, STAG2, ZNF184, TXNDC16, CWC22, RAB18, SELENOT, H2AC11, BIRC3, GOLGA4, UAP1, NBN, CEP170, OSTC, DST, ESCO1,
SNX14, ZNF678, COG6, DNAJB14, USP34, GNPDA2, BDP1, GPBP1, MMADHC, PIBF1, ZBTB41, RRN3, FBXO8, CENPE, MYNN, ATF2, NFE2L2, PIK3CA, SEM1, TET2, ANKRD12, NME7, SARNP, EEA1, RP5-994D16.12,
PCGF5, SNX10, STAP1, SAMD9, APC, ABHD13, ITPR2, TWSG1, COPB1, LNPK, USO1, ATRX, RSL24D1, MNDA, ANKRD49, BCAT1, CAMK4, ARHGAP15, PCM1, ZBTB6, RPL36AL, TMEM167A, VRK2, ZNF92, ARL14EP,
LMBRD2, DMXL2, BLTP1, BBX, ROCK1, PDCD10, FAM3C, H2AC12, METTL5, UBR1, H2BC3, ZEB1, LTN1, MARCHF7, DCUN1D1, RAD51L3-RFFL, SYNE2, TTC3, DZIP3, EHBP1, PJA2, RBM7, RANBP2, CCNC, CEP57,
TRIP11, AC007318.5, CCDC91, SP4, RAB8B, RFC1, NMD3, ARAP2, PPIG, MIMS1, CEP350, SEPTIN7, H1-4, MKLN1, YTHDF3, CPNE8, EML5, FAM135A, H3C11, EXOC1, PRSS12, NRAS, ADD3, ZBTB33, RAB10,
THOC2, TDRD3, ZNF146, NEMF, SCP2, AP1AR, ZFP1, RNF13, MBNL2, ARL8B, WASHC4, ACSL4, ZNF148, AKAP9, PFDN4, PLA2G4A, KLHL15, LCORL, ZNF254, AIMP1, PNPLA8, SACK1A, BOD1L1, ZNF292, FSD1L

Down-regulated or lower (250):
AC093162.5, AC138969.4, ACAP3, AHRR, AKT1S1, ALOX12, AMDHD1, ANKRD52, AP000347.2, ARHGAP1, ARHGAP33, ARHGEF17, ARID1A, ATG16L2, ATG2A, ATN1, ATP13A1, ATXN2L, BCL9L, BICRA, BRAT1, BRD4, C2CD2L, CABIN1, CAMTA2,
CAPN15, CARMIL2, CARMIL3, CC2D1A, CCDC88B, CDC25B, CH17-5A7.1, CHERP, CIC, CICP14, CIITA, CLCN7, CLDN15, CLSTN3, CLUH, CMIP, CNOT3, CNTNAP1, CREBBP, CROCCP2, CUL9, D2HGDH, DENND4B, DMPK, DMWD,
DNHD1, DOT1L, ECHDC2, EME2, ENG, ENGASE, ENTREP3, EP400, EPHB4, EPN1, FAM157A, FAM193B, FAM222B, FASN, FBRS, FBRSL1, FBXO41, FCGBP, FHOD1, FLYWCH1, GAA, GGA1, GIGYF1, GLI4, GOLGA8A,
GOLGA8B, GRAPL, GSE1, GTF2IP12, GTF2IP13, GTF2IP20, HCFC1, HECTD4, HIVEP3, ICOSLG, INF2, INPP5E, INTS1, JAK3, JMJD7-PLA2G4B, KMT2B, KMT2D, LENG8, LINC01347, LRP5, LRRK1, MAMDC4, MAP1S, MAST3, MBD6,
MBOAT7, MDC1, MED25, MEGF8, MELTF, MIDEAS, MINK1, MLLT1, MLXIP, MNT, MPV17L, MZF1, NBEAL2, NBPF20, NCDN, NCOR2, NFIC, NISCH, NOTCH1, NPIPA1, NPIPB11, NPIPB3, NPIPB4, NPIPB5, NPRL3,
NSUN5P1, NUP210, NXF1, PCNX3, PELP1, PHRF1, PI4KAP2, PIAS3, PIEZO1, PILRB, PIP5K1C, PKD1, PKD1P1, PKD1P5, PKD1P6, PLBD2, PLEC, PLEKHG2, PLXNA3, PML, POLR2A, POM121, POM121B, POM121C, PPAN-P2RY11,
PPP1R3E, PPRC1, PRMT2IP, PROM2, PROSER3, PRR12, PRRC2A, PRRT2, PTPN23, RAB11FIP3, RAI1, RAVER1, RERE, REXO1, RNF44, RP11-1212A22.1, RP11-1212A22.4, RP11-206L10.2, RP11-231C14.4, RP11-261C10.7, RP11-274B21.1, RP11-274B21.2, RP11-274B21.3, RP11-274B21.4, RP11-291L22.9,
RP11-2C24.9, RP11-330H6.5, RP11-384K6.6, RP11-958N24.1, RP4-669L17.8, RPAP1, SACK1H, SAMD4B, SAP25, SBF1, SCAF1, SCAMP4, SCRIB, SEC16A, SEC31B, SETD1A, SETD1B, SF3A2, SH2B1, SIPA1L3, SKI, SLC12A9, SLC17A9, SLC9A1, SLC9A3,
SLFNL1, SMTN, SNAPC4, SP2, SPPL2B, SRCAP, SREBF1, SRRM2, STAG3L3, SULT1A3, SYNGAP1, SYVN1, SZT2, TAF1C, TAF4, TBC1D26, TBC1D27P, TENT4A, TEPSIN, TMC8, TMEM198B, TMEM201, TMEM63A, TMEM94, TNK2,
TNPO2, TNRC18, TOP3B, TP73, TRIM56, TSC2, TUBGCP6, UVSSA, VPS9D1, WASH2P, WASH5P, WASH6P, WDR81, WIZ, ZDHHC8, ZMIZ1, ZMIZ2, ZNF142, ZNF213, ZNF316, ZNF335, ZNF512B, ZNF628, ZNF865, ZYX
